CPC002 PC3 24H-cyclosporin a-10.0
Homo sapiens, Enrichr library LINCS L1000 Chem Pert

Set type: genes differentially expressed after treatment with a drug or compound
Resource: https://clue.io/

Up-regulated or higher (74):
- IGHM (immunoglobulin heavy constant mu)
- PLS1 (plastin 1)
- JUN (Jun proto-oncogene, AP-1 transcription factor subunit)
- PRKAG2 (protein kinase AMP-activated non-catalytic subunit gamma 2)
- DNMT3L (DNA methyltransferase 3 like)
- PKP3 (plakophilin 3)
- CPA4 (carboxypeptidase A4)
- SMC1A (structural maintenance of chromosomes 1A)
- DNAH9 (dynein axonemal heavy chain 9)
- EPN2 (epsin 2)
- AKR1C2 (aldo-keto reductase family 1 member C2)
- CDC14A (cell division cycle 14A)
- EPOR (erythropoietin receptor)
- PTBP2 (polypyrimidine tract binding protein 2)
- ADCY9 (adenylate cyclase 9)
- ABHD4 (abhydrolase domain containing 4, N-acyl phospholipase B)
- LIMCH1 (LIM and calponin homology domains 1)
- HSD17B11 (hydroxysteroid 17-beta dehydrogenase 11)
- TATDN2 (TatD DNase domain containing 2)
- FXN (frataxin)
- ERLIN1 (ER lipid raft associated 1)
- CASP1 (caspase 1)
- CASP10 (caspase 10)
- UBQLN2 (ubiquilin 2)
- RETREG2 (reticulophagy regulator family member 2)
- THAP11 (THAP domain containing 11)
- FOXRED2 (FAD dependent oxidoreductase domain containing 2)
- CYP2W1 (cytochrome P450 family 2 subfamily W member 1)
- PLCE1 (phospholipase C epsilon 1)
- CROCC (ciliary rootlet coiled-coil, rootletin)
- DYNC2LI1 (dynein cytoplasmic 2 light intermediate chain 1)
- SDHAF3 (succinate dehydrogenase complex assembly factor 3)
- SNCA (synuclein alpha)
- AK2 (adenylate kinase 2)
- CAPN1 (calpain 1)
- CDH3 (cadherin 3)
- CFH (complement factor H)
- DCAF10 (DDB1 and CUL4 associated factor 10)
- CCND1 (cyclin D1)
- CDHR1 (cadherin related family member 1)
- ADH5 (alcohol dehydrogenase 5 (class III), chi polypeptide)
- CPD (carboxypeptidase D)
- CMAS (cytidine monophosphate N-acetylneuraminic acid synthetase)
- CRY2 (cryptochrome circadian regulator 2)
- GTSE1 (G2 and S-phase expressed 1)
- C2CD5 (C2 calcium dependent domain containing 5)
- ADCY2 (adenylate cyclase 2)
- RRP8 (ribosomal RNA processing 8)
- COL8A2 (collagen type VIII alpha 2 chain)
- CLN5 (CLN5 lysosomal BMP synthase)
- CCL25 (C-C motif chemokine ligand 25)
- ATP11B (ATPase phospholipid transporting 11B (putative))
- FSCN1 (fascin actin-bundling protein 1)
- UNC93B1 (unc-93B1 regulator of TLR signaling)
- DRD2 (dopamine receptor D2)
- FNDC3B (fibronectin type III domain containing 3B)
- CLEC16A (C-type lectin domain containing 16A)
- CD4 (CD4 molecule)
- CRTC3 (CREB regulated transcription coactivator 3)
- ARID5A (AT-rich interaction domain 5A)
- DPM2 (dolichyl-phosphate mannosyltransferase subunit 2, regulatory)
- COL1A1 (collagen type I alpha 1 chain)
- GRM4 (glutamate metabotropic receptor 4)
- GRID2 (glutamate ionotropic receptor delta type subunit 2)
- CCDC144A (coiled-coil domain containing 144A)
- CEP76 (centrosomal protein 76)
- CBLL1 (Cbl proto-oncogene like 1)
- C5 (complement C5)
- EZH1 (enhancer of zeste 1 polycomb repressive complex 2 subunit)
- ASRGL1 (asparaginase and isoaspartyl peptidase 1)
- MAIP1 (matrix AAA peptidase interacting protein 1)
- RBM15B (RNA binding motif protein 15B)
- ADCYAP1 (adenylate cyclase activating polypeptide 1)
- GDI2 (GDP dissociation inhibitor 2)

Down-regulated or lower (33):
- GUCY1A2 (guanylate cyclase 1 soluble subunit alpha 2)
- LYRM1 (LYR motif containing 1)
- CDH18 (cadherin 18)
- ZNF787 (zinc finger protein 787)
- CALU (calumenin)
- BCL2 (BCL2 apoptosis regulator)
- B4GALT7 (beta-1,4-galactosyltransferase 7)
- ZNF79 (zinc finger protein 79)
- PTPRC (protein tyrosine phosphatase receptor type C)
- ZNHIT6 (zinc finger HIT-type containing 6)
- ERP44 (endoplasmic reticulum protein 44)
- ELMO1 (engulfment and cell motility 1)
- ZNF783 (zinc finger protein 783)
- OXCT1 (3-oxoacid CoA-transferase 1)
- PXDC1 (PX domain containing 1)
- ATP6V1E1 (ATPase H+ transporting V1 subunit E1)
- CCDC92 (coiled-coil domain containing 92)
- EED (embryonic ectoderm development)
- FRAT2 (FRAT regulator of Wnt signaling pathway 2)
- APAF1 (apoptotic peptidase activating factor 1)
- ACOT13 (acyl-CoA thioesterase 13)
- CD47 (CD47 molecule)
- USP7 (ubiquitin specific peptidase 7)
- ACKR1 (atypical chemokine receptor 1 (Duffy blood group))
- DAXX (death domain associated protein)
- GMIP (GEM interacting protein)
- ZNHIT2 (zinc finger HIT-type containing 2)
- ANO10 (anoctamin 10)
- FRAT1 (FRAT regulator of Wnt signaling pathway 1)
- FXYD3 (FXYD domain containing ion transport regulator 3)
- ACTR5 (actin related protein 5)
- ZNHIT3 (zinc finger HIT-type containing 3)
- TFDP1 (transcription factor Dp-1)
